CPC010 MCF7 24H-cyproheptadine hydrochloride-10.0
Homo sapiens, Enrichr library LINCS L1000 Chem Pert

Set type: genes differentially expressed after treatment with a drug or compound
Resource: https://clue.io/

Up-regulated or higher (108):
ABCA5 ABCA6 ACSBG1 ADA ADCYAP1 AGFG2 AGO2 AKR1C3 AMACR ANKEF1 ANXA11 APBB2 APEH APOE AQP8 ARF1 ARHGAP25 ARHGEF3 ARPC4 ASGR1 ASIC2 ASMTL ATG12 ATP2C1 BAG4
BAIAP2 BHLHE40 BNC2 BTN2A2 CACNA1I CALM1 CARTPT CD84 CDC14A CDKN1A CENPM CLDN18 COBLL1 CPS1-IT1 CYLD CYP2C9 CYP4A11 CYSLTR2 DCK DDX6 DICER1 DLGAP4 DOP1A EGR1 ELAC2
ELP1 FAIM FAM163A FDFT1 FGF5 FHL2 FOXI1 FOXL1 GAD1 GAR1 GATA3 GLP1R GNL3L GOLGA2 GPR22 GULP1 HADHA HEG1 HEMK1 HERC6 HLF HNF4G HOXA5 HSPA13 IGFBP1
JPT2 KCNJ12 KCNK7 KPNA6 MISP MRPL19 NCK2 NIPSNAP1 NPM1 NR1H2 NRG1 NRP1 NXT1 PIGB PLAAT2 PNP PPFIBP2 PPIA PPP6R1 PTK2B RAD50 RIGI RNASE3 SH3BP5 SMC1A
TAF1A TLE6 TMEM63A TNFRSF4 TP53I11 TUBB6 UBQLN2 VGLL4

Down-regulated or lower (144):
AAGAB, ABCC6, ABI2, ACOX1, ACTB, ACTR5, ADAM22, ADAM5, ADD3, ADGRE3, ADK, AEBP1, AGGF1, ALDH9A1, ALDOA, ALOX12B, AMBRA1, AMD1, ANK1, ANKRD12, ANKRD2, ANO10, AP3B1, APOE, APRT,
ARFGEF1, ARL1, ASCL1, ASS1, ATP6V1D, BCAP29, BCL6, BFSP1, BMP8A, BRD3OS, C14orf93, C2orf68, C2orf72, C6orf47, CA12, CACTIN, CALR, CAPN9, CBFA2T2, CCL18, CCNK, CCZ1, CDC16, CDKL3, CDS2,
CEP135, CES3, CHRDL1, CLASP2, CLCN4, CLEC1B, CLEC5A, CLINT1, CLTC, CNOT4, CPNE6, CPOX, CRISP3, CRYBB1, CSGALNACT2, CTTN, CXCL2, DCAF17, DCAKD, DDOST, DSP, DUSP3, EFR3B, ELAVL4, ELP4,
ELSPBP1, EPAS1, EVA1B, FAM182B, FEZ2, FLAD1, FOLH1, FRS2, FXYD3, GABBR2, GABRG2, GAS7, GNAI2, GNAQ, GNB3, GNB5, GPM6A, GPX7, GUCY1A2, H2AC6, HTR5A, HTT, IARS2, ICAM2, IFFO1,
IGFBP3, IKBKE, ITGA2, KIF14, KIFBP, LAGE3, LSR, MARS1, MBTPS1, NEU2, NHLRC2, NOTCH1, NPHP4, NR2E3, NRSN2, NRTN, NT5DC2, OGT, OR10J1, PEX11A, PHKA1, POP4, PPIE, PPP1R13B, PTPRC,
RAB31, RAP1GDS1, RETREG1, RETSAT, SACK1E, SATB1, SNCA, STAT5B, TAX1BP1, TFDP1, TGFBR2, TM4SF1, TP53AIP1, ZDHHC6, ZNF493, ZNF783, ZNF821, ZNHIT2, ZNHIT6
